# AD-51-FB60_1uM

Organism: Homo sapiens
Source: Harmonizome dataset NIBR DRUG-seq U2OS MoA Box Gene Expression Profiles
Set type: drug perturbation
Association: gene-drug perturbation associations by differential expression of gene following drug perturbation
Measurement: gene expression by RNA-seq

Dose=1uM, 1-C-Ethylaminoadamantane (Novartis, 64245)

Increased expression (12):
- TSLP (thymic stromal lymphopoietin)
- IRX6 (iroquois homeobox 6)
- SSR4 (signal sequence receptor subunit 4)
- ERV3-1 (endogenous retrovirus group 3 member 1, envelope)
- RFXANK (regulatory factor X associated ankyrin containing protein)
- ELF3 (E74 like ETS transcription factor 3)
- VCX2 (variable charge X-linked 2)
- ARHGAP4 (Rho GTPase activating protein 4)
- RNF181 (ring finger protein 181)
- TMEM259 (transmembrane protein 259)
- ZNF805 (zinc finger protein 805)
- PITX1 (paired like homeodomain 1)

Decreased expression (927):
TCEAL4, PRRC2B, SLC35B1, ACSS2, EPHA2, BAG1, NDUFAF2, CDH13, PA2G4, BYSL, PROC, ACLY, NDUFA10, TELO2, CLSTN1, TERF2IP, ZNF664, SLC25A38, NAA50, RPUSD2, PTTG1IP, TUBGCP4, HINT3, UBA2, DPP9,
QKI, TTC23, RBM6, TMEM41B, SMUG1, TBL3, TCTN3, GNAI3, CLSPN, SLC7A1, C1orf216, EMC3, UGGT1, VPS8, WTAP, MOCS3, TAF7, C11orf58, PEX19, SLC7A6OS, HTATIP2, NMRK1, GOLT1B, COLEC12, NCKAP1,
AP3D1, CORO1C, IDH1, MBD6, NEFL, ALDH18A1, SUN1, FOLR2, STAT1, ATRX, OXCT1, MRPL46, CHCHD3, RC3H2, R3HDM1, TOE1, RCOR3, THUMPD3, ACOT1, RBMX2, CHURC1, BMP7, RHOQ, PSMC2, BORCS7,
HDAC2, GATC, AP3S1, SREK1, MCAM, HMGN1, TPR, BCL10, PER3, RNF135, CUX1, MFSD12, MAFK, CHURC1-FNTB, VPS52, CAB39, CDK10, STAU2, RPS6KB1, CYB5R1, ABCE1, KLHDC8B, METAP2, FGF23, NDUFV3,
FUBP1, ARL8A, COPB1, KDM4B, NOLC1, MAIP1, NR2F2, NARS2, NEK7, ZNF584, HUS1, MRPS6, SENP6, BCL2L13, NDUFB3, NOMO1, PPP6R1, CDC27, DHODH, ATG3, MED12, CD44, QTRT1, CFDP1, NFKBIA,
POLG2, GNPNAT1, TZMP1, VAPB, LONP2, PTS, ADNP2, DNMBP, NAA40, ABCF2, SACK1D, MGAT5, CNOT10, SNAPIN, LIAS, SNAPC4, RAP1GAP2, PDK2, SPTLC1, WDFY1, MRPL11, CCNJL, ACD, DCTD, MIDN,
ZNF516, CYBRD1, ARHGEF11, PIGM, CDKAL1, MAFF, ANKS6, WDR19, COMMD1, NOL10, INIP, UNC119B, UBE2V1, CASK, MYO10, GTF3C1, REXO5, USP34, PXMP4, PIGH, UBA1, RABGGTB, AOX1, TENT5B, EID2B,
STXBP1, MYBBP1A, BEND7, PPCDC, KLC4, KIAA2013, CAMSAP1, STX3, ALDH3B1, SEC14L2, LIN7B, ZHX1, ABCC5, DHX15, ZNF644, IRS1, INHBA, NFX1, FRMD5, SMARCD2, TOX4, INKA2, IST1, DCUN1D2, LDLRAP1,
FBXO28, MBLAC1, DNAJC5, RRM1, INTS4, RRAD, EXOSC5, SDCBP, CDC42EP3, PDCL, S100PBP, CWC25, TMEM94, CDK6, ATAT1, LRP12, NLN, CASP3, PLIN4, PEX10, EHMT1, TMEM39A, TMEM165, PTPN2, ACTG1,
MRPS33, ARHGAP19, SH2B3, DCAF8, BRD4, ERO1A, PRKAA1, CEP250, DHFR, NFKB1, PSRC1, ACAA1, MAD2L1BP, STN1, NRBF2, SMC1A, CMAS, SLC1A5, MIMS1, ADIPOR1, AKT1S1, PXMP2, WSB2, SEMA4B, GLIPR2,
EIF2B1, SGCE, FKRP, ASH2L, CCM2, NOC4L, ZDHHC4, BZW1, GNPTAB, IFT57, MON1B, TFG, ZKSCAN5, PRCP, AACS, CDV3, PLA2G12A, GRPEL1, SLFN12, BUD13, CHTOP, MAGEC1, RAB11FIP5, SYNRG, SNX12,
MTHFSD, BBS7, CHST3, CREM, IPPK, PGAM5, ITSN2, LGMN, AKT3, NDN, ZNF239, RAD18, SLC39A10, C1orf174, KAT6A, HNRNPDL, DCTN5, TTC9C, LRR1, ZNF655, KCTD10, DCAF12, SNAP23, UAP1, SLPI,
MBD1, BRD1, SRRD, RABGAP1, MAGEA6, DPP8, HS6ST1, TIAL1, BBS4, PRNP, PORCN, CD82, NECTIN4, ADCY8, SC5D, PPP2R3C, PLEKHG4B, CCDC86, TBC1D31, ZDHHC6, ZNF514, SLC25A17, POLD3, RANBP3, DHCR24,
ZFAND2B, SFXN2, PRKRA, ADGRD1, SLC5A6, TGFB2, SKIL, ALG5, HOXB13, NFATC3, STAM, TBCCD1, DNAJC19, MRPL30, ZNF549, DDX24, CTSH, USP22, ATG5, AMMECR1L, ZBTB17, ANKZF1, NDUFV2, METTL5, NUP188,
GXYLT2, CARM1, FKBP5, CTBP2, ZNF384, CLDND2, PHACTR4, INPP5A, SNRNP200, KATNAL1, CASC3, RRP15, RANBP2, ACCS, UBAP2L, CHST14, PPP4R3B, VPS35L, RMND5A, LAMP2, TEX264, SUMF1, SETD2, EIF2AK4, RACGAP1,
ERAL1, HHAT, MRPL45, MMAB, HMGB3, CSNK1G1, PDHA1, SV2A, ANKHD1-EIF4EBP3, SDHC, SMCHD1, HNMT, ZNF74, MKKS, GTF3C2, PHLDA2, TUT4, APBA3, FITM2, TMEM184A, SRF, SPNS1, SAAL1, SCO1, MLLT6,
SGMS1, ABRAXAS1, BCAT1, SDHAF2, TMEM183A, TMEM231, GSG1, SDCCAG8, ZMYM4, SMG7, DHDDS, PWP2, DGKA, STAM2, POLR1E, GMNN, TSKU, HAT1, FAM107A, CPTP, GSTK1, TRIM27, PIP4K2B, LANCL2, SEC23A,
SEPTIN2, NPPB, TRIM39, PSPH, FYTTD1, GP6, STK10, KLHDC10, PCOLCE2, ZPR1, FAT1, COL1A1, DEAF1, RUSC1, TMEM245, DNAAF5, NLK, PITPNA, NMT2, PRKCZ, GNB1, CLINT1, ABCF1, SMARCA4, EBNA1BP2,
C1orf52, SLC71A1, YPEL1, GM2A, COL12A1, TMEM14A, BECN1, SLC1A4, EXOSC2, TMEM184C, ENOPH1, VAMP1, ZNF487, CPE, DHX32, IPO5, NAT8, LGALS8, GPSM1, EIF3I, RFC5, ZKSCAN1, BAIAP3, EP300, ITGA5,
ZBED4, KMT2E, UVRAG, PCYT1A, SECISBP2, IFT22, MRTO4, EIF4A3, NBAS, SLC20A1, CADM4, LRRC14, ARID5A, ATP2C1, FAM120B, SRSF1, HGS, EPHB2, WDR24, MED9, PALM, NCDN, WASL, ARHGEF25, ZNF146,
ULBP2, ZNF83, SLC25A15, RLIM, MAP1LC3B2, TIA1, COA4, OSBPL10, MAT2A, PLEKHG4, HLA-B, GLI4, BATF3, ZNF22, BAG6, SCAF11, PHLDB1, WDR4, ACVR2B, PNO1, BICD1, ARF4, PRRX2, WASHC3, ADCK2,
ERGIC2, TSC22D1, HNRNPC, ALKBH2, AQP11, ATP6AP2, TCAIM, RFX5, BCL11A, APPL1, RAD54L2, CCDC47, POLR2K, TMX3, E2F6, ANXA10, EDEM1, CDK9, CENPK, TBCA, RTN4RL2, RBBP8, TATDN1, FANCC, LIMD1,
PSMD6, ESCO2, SMC5, PRELID3B, HIVEP3, EPOR, COX16, UCKL1, C1D, ARHGEF2, TFRC, SCLT1, DDX10, CROCC, PRTFDC1, LTBR, RASSF8, CCNK, GCFC2, CHSY1, NOL3, B3GALNT2, ELFN1, RAB11FIP1, SEPTIN10,
TRUB1, MRPL16, SLC75A1, BOD1L1, DPEP2, NUP107, USP32, ALKBH1, DYNC1LI2, CCN2, UNG, ZNF695, MARK3, DDX6, MPND, ST6GALNAC5, VPS37C, PUM1, HILPDA, SRSF4, GNG4, DPAGT1, ALCAM, FAM114A2, TRAF3IP2,
SLC41A1, NUAK1, IL31RA, FAM120A, C16orf95, MIS18BP1, DSTN, AP1S2, ZNF618, RSF1, ARHGAP1, NUP205, TAPBP, MMS19, TMED8, TIGD2, TPM1, ALS2, PFAS, PITPNB, TTC39A, MTFP1, ARHGEF10, GLYCTK, NKX2-5,
TNK2, C6orf89, FBXO21, CLDN4, PLXNA1, ATP5F1C, ST20-MTHFS, KAT14, PITRM1, SLC25A13, SEC61A1, MRPL33, MRFAP1L1, NUFIP2, COA5, TOR1B, TERF2, FANCI, NRDE2, REPS1, LEMD2, DCP2, HNRNPA2B1, CEP57, CPSF2,
ZNF451, RPAP3, MTHFD1, NHP2, RFC2, RCAN1, ACAD9, ST3GAL5, RIC8A, ADAMTS12, NDUFB6, C2orf42, NPR2, BEX2, FBXO3, EYA3, SYVN1, HDHD2, COA1, TIFA, GTSF1, TLCD5, GNAS, ZBED8L, RIPK1,
TSEN34, ICAM3, ATXN7L3, USP46, BRAT1, TINAGL1, RGS3, CORO2A, UBXN11, CTNS, PIGC, C12orf75, ZMAT3, ECD, MRPL41, SF3B1, CELSR3, FKBP3, ETV2, ZNF76, ITGB2, GPR107, TMEM87A, GLG1, NAXD,
SLC19A1, PPP1R18, SAE1, MOB1A, CSE1L, NDUFAF5, ERCC3, PCDHGA1, ATXN3, BTG1, LRIG3, FOXJ2, JDP2, CELF1, BRMS1L, BDNF, INPP5D, RDH11, NFKBIZ, CRY2, KLHL21, UBE2G2, XPO1, RAB22A, MYO1B,
NSG1, KRT33B, BUB1B, GEMIN2, MACF1, C18orf32, ENDOD1, ZNF703, TUBB4A, NIT2, ASPH, PUS1, TSHZ3, DCAF13, MAFA, CEBPZOS, WARS2, ALDH6A1, POM121C, SWSAP1, STK17B, ALOX5, ARMC7, HNRNPK, PPP1R12C,
ZBTB3, SHLD2, YJU2, ZNF783, HIRA, CD46, PSORS1C1, USP3, MDM4, IL7R, PDP2, SLC25A33, NXT1, KIF1B, TRIT1, CBX4, CAMK4, CCL3L1, HOMER3, ZNF638, DPY19L1, ENTPD5, FBXO30, TMEM167B, RRAGD,
NDUFAF6, RPL6, TENT4B, MKI67, PML, KPTN, RPS6KA3, LMAN1, ARMH3, CAPN15, APTX, MTUS1, MCL1, CCNL1, PHLPP2, TAF9B, ZSCAN5A, STOML1, GPC4, ZNF138, AHNAK2, RGS10, ABT1, KCMF1, PSTPIP2,
DCAF5, YTHDF2, MAN2B2, ACER3, PSMB7, TAOK2, NEDD8-MDP1, AK8, MRAS, ARHGAP10, PRPF38B, GLIPR1, NANOS1, LGALSL, KLF11, CNDP2, PANK2, FASTKD5, KCNH3, ZNF85, LETM2, MED8, SYNCRIP, WWC3, ZNF324,
PLAGL1, UBE2Q2, SLC37A3, ZNF500, AHNAK, GPRASP2, DENND4B, ACAP2, C19orf44, CCDC88A, ZCRB1, FBLIM1, CRIM1, MSH2, CREB3L4, DTL, ZWILCH, MRPL35, LTV1, VTA1, S100A10, ACO2, STIL, NONO, EPS8,
NCOA1, PLEKHG2, MOGAT2, RIOX1, KDM5C, FYCO1, SLC2A6, MFSD11, FBXL16, BRIX1, HEATR3, GATD1, VRK3, TM9SF2, HMX2, CHERP, KCNG1, RBM7, ZSCAN32, GGA3, FAM174C, SRPK2, THRB, GATAD2B, LBHD1,
CTIF, AGPAT1, IPO13, CHDH, NOL6, TRIB3, BRF2, VSIG10, GTF2H1, MRFAP1, MRNIP, PLAGL2, MAK16, FAM47E-STBD1, SLC31A1, CDR2L, DCUN1D1, CNOT2, ODF2L, TPGS2, SACK1G, TUBGCP6, KCNC4, C4orf46, PRXL2C,
GPATCH11, ASCC3, UBE2E1, TRMT61B, CCNF, PDGFRL, BTF3L4, USP24, PAPOLG, SLC25A26, CD276, TUBGCP5, ARL5B, GALNT10, SRRM1, ATP6V1A, PTCD3, ASXL1, RO60, CSTF2T, MAP3K14, NCOR1, N4BP2L2, ZNF276, NDFIP1,
SNX5, RNASET2

Link: https://pubchem.ncbi.nlm.nih.gov/compound/64245
